Organism: Homo sapiens
Source: Harmonizome dataset CMAP Signatures of Differentially Expressed Genes for Small Molecules
Set type: small molecule perturbation
Association: gene-small molecule associations by differential expression of gene following small molecule perturbation
Measurement: gene expression by microarray

Increased expression (99):
INO80D, GYG2, ARK2N, ALOX15, MAP4, CACTIN, SHARPIN, IGFBP5, WASL, CGA, RCBTB2, ICOSLG, SNCG, CASP2, MAFB, PDE4C, DENND2B, ICA1, LSM14B, LONRF3, ING2, SLC25A30, UBQLN4, ZNF236, CLEC11A,
BTBD8, PDPR, SCUBE3, CEP295, RAD54L2, HFE, SCAPER, LRRC37A3, RUNX1, OGA, PHLPP2, NREP, STX2, ITGA3, ZNF419, TTC9, TRIM3, LTBP2, KRT15, NAAA, STK24, CD82, GRM7, CYP1B1, NR4A1,
PHF8, PRDX2, APOBEC3C, POMT2, SH3BP2, HERC4, NR2C1, APBA2, CRTC1, RNMT, OPA3, CYP4B1, FH, PLAGL1, FPR1, FANCA, DBT, SFRP4, RER1, PML, LAMB3, RPL13P5, COL6A3, BCL2L10, KLHL26,
MMP3, MAN1A2, PSD3, STS, DICER1, S100A6, GLS, ART1, A4GNT, DMTN, ALDH3B1, DDX51, FGF2, ANKRD26, CHRNA3, UBR2, CYP2A6, ZNF343, ARL4C, MYL6, B3GALT4, LMF2, BMP5, ETV5

Decreased expression (97):
- MICAL1 (microtubule associated monooxygenase, calponin and LIM domain containing 1)
- RNF19A (ring finger protein 19A, RBR E3 ubiquitin protein ligase)
- GLI3 (GLI family zinc finger 3)
- OLFML3 (olfactomedin like 3)
- LZTR1 (leucine zipper like post translational regulator 1)
- GMEB1 (glucocorticoid modulatory element binding protein 1)
- ZFP37 (ZFP37 zinc finger protein)
- MOSPD3 (motile sperm domain containing 3)
- TRIM36 (tripartite motif containing 36)
- WDR91 (WD repeat domain 91)
- CLCN6 (Cl-/H+ antiporter 6)
- TGFBR3 (transforming growth factor beta receptor 3)
- ZNF639 (zinc finger protein 639)
- ARHGDIG (Rho GDP dissociation inhibitor gamma)
- INHBE (inhibin subunit beta E)
- OSGIN1 (oxidative stress induced growth inhibitor 1)
- PARP12 (poly(ADP-ribose) polymerase family member 12)
- LOC257152
- RNF126P1 (ring finger protein 126 pseudogene 1)
- VEGFB (vascular endothelial growth factor B)
- BAK1 (BCL2 antagonist/killer 1)
- CAMK1 (calcium/calmodulin dependent protein kinase I)
- ARHGEF17 (Rho guanine nucleotide exchange factor 17)
- CRLF1 (cytokine receptor like factor 1)
- MC1R (melanocortin 1 receptor)
- SRPX (sushi repeat containing protein X-linked)
- SERGEF (secretion regulating guanine nucleotide exchange factor)
- SUN2 (Sad1 and UNC84 domain containing 2)
- PITPNM1 (phosphatidylinositol transfer protein membrane associated 1)
- FBXL15 (F-box and leucine rich repeat protein 15)
- HMOX1 (heme oxygenase 1)
- VWA1 (von Willebrand factor A domain containing 1)
- MCOLN1 (mucolipin TRP cation channel 1)
- USB1 (U6 snRNA biogenesis phosphodiesterase 1)
- FGF23 (fibroblast growth factor 23)
- LMO2 (LIM domain only 2)
- LYPD1 (LY6/PLAUR domain containing 1)
- SMPD2 (sphingomyelin phosphodiesterase 2)
- TRAIP (TRAF interacting protein)
- AHNAK2 (AHNAK nucleoprotein 2)
- ELMO3 (engulfment and cell motility 3)
- LOC729164
- PC (pyruvate carboxylase)
- RASAL1 (RAS protein activator like 1)
- ADGRE5 (adhesion G protein-coupled receptor E5)
- ZNF493 (zinc finger protein 493)
- OVGP1 (oviductal glycoprotein 1)
- WDR4 (WDR4 tRNA N7-guanosine methyltransferase non-catalytic subunit)
- MRPL52 (mitochondrial ribosomal protein L52)
- ZNF701 (zinc finger protein 701)
- ZNF205 (zinc finger protein 205)
- NPIPB15 (nuclear pore complex interacting protein family member B15)
- KRT13 (keratin 13)
- PRPH (peripherin)
- SSBP3 (single stranded DNA binding protein 3)
- NPTX1 (neuronal pentraxin 1)
- THRB (thyroid hormone receptor beta)
- KCNN4 (potassium calcium-activated channel subfamily N member 4)
- GLS2 (glutaminase 2)
- SPAG4 (sperm associated antigen 4)
- CTNNBIP1 (catenin beta interacting protein 1)
- HERC5 (HECT and RLD domain containing E3 ubiquitin protein ligase 5)
- SERPINF1 (serpin family F member 1)
- PPP6R1 (protein phosphatase 6 regulatory subunit 1)
- SULT4A1 (sulfotransferase family 4A member 1)
- MX1 (MX dynamin like GTPase 1)
- GFI1 (growth factor independent 1 transcriptional repressor)
- RLN1 (relaxin 1)
- ADTRP (androgen dependent TFPI regulating protein)
- ARMC7 (armadillo repeat containing 7)
- BMP10 (bone morphogenetic protein 10)
- ENTPD5 (ectonucleoside triphosphate diphosphohydrolase 5)
- C1QB (complement C1q B chain)
- UNC119 (unc-119 lipid binding chaperone)
- BIRC7 (baculoviral IAP repeat containing 7)
- SLN (sarcolipin)
- FAM204A (family with sequence similarity 204 member A)
- BTBD2 (BTB domain containing 2)
- B4GALNT1 (beta-1,4-N-acetyl-galactosaminyltransferase 1)
- TRPV6 (transient receptor potential cation channel subfamily V member 6)
- FOXN2 (forkhead box N2)
- LHX6 (LIM homeobox 6)
- AKAP5 (A-kinase anchoring protein 5)
- GUCY1B2 (guanylate cyclase 1 soluble subunit beta 2 (pseudogene))
- GSTA4 (glutathione S-transferase alpha 4)
- C19orf73 (chromosome 19 open reading frame 73)
- SLC5A5 (solute carrier family 5 member 5)
- PIGQ (phosphatidylinositol glycan anchor biosynthesis class Q)
- TOR4A (torsin family 4 member A)
- C1orf159 (chromosome 1 open reading frame 159)
- THNSL2 (threonine synthase like 2)
- HYAL3 (hyaluronidase 3)
- GSTT4 (glutathione S-transferase theta 4)
- HEY2 (hes related family bHLH transcription factor with YRPW motif 2)
- INPP1 (inositol polyphosphate-1-phosphatase)
- NIPAL2 (NIPA like domain containing 2)
- FKBP1B (FKBP prolyl isomerase 1B)

Gene set: yohimbic acid-2803
